# CPC006 HEPG2 6H-retinoic acid-40.0

Organism: Homo sapiens
Source: Enrichr library LINCS L1000 Chem Pert
Set type: genes differentially expressed after treatment with a drug or compound
Resource: https://clue.io/

Up-regulated or higher (46):
TAFAZZIN, CLN3, CNMD, ZSCAN12, MRPL15, ZNRF4, ZSCAN16, C11ORF48, SYNGR3, NR0B1, EP300, CIZ1, PRR5, ZRSR2, ZNF93, ZZEF1, CASKIN2, ZYX, APEH, ARF6, ERLIN1, CEP97, ANKRA2, EIF2B3, ARAP2,
C11orf58, CLIC1, IL6ST, RECK, LOC145678, PTK2B, EGFR, WASHC3, NR0B2, CHD3, SNHG20, CST6, SLC25A13, COL11A1, CDHR1, AMZ2, LOXL1, ITGA2B, FKBP1A, ZNF839, TFDP2

Down-regulated or lower (45):
- PPIG (peptidylprolyl isomerase G)
- ERBB2 (erb-b2 receptor tyrosine kinase 2)
- CTNNA1 (catenin alpha 1)
- IMPDH1 (inosine monophosphate dehydrogenase 1)
- IGFBP1 (insulin like growth factor binding protein 1)
- NALF2 (NALCN channel auxiliary factor 2)
- ASCC3 (activating signal cointegrator 1 complex subunit 3)
- ZNF821 (zinc finger protein 821)
- AREG (amphiregulin)
- CAP2 (cyclase associated actin cytoskeleton regulatory protein 2)
- CNOT6 (CCR4-NOT transcription complex subunit 6)
- CAPN9 (calpain 9)
- COPS7B (COP9 signalosome subunit 7B)
- BRCA2 (BRCA2 DNA repair associated)
- GNG13 (G protein subunit gamma 13)
- ADGRE5 (adhesion G protein-coupled receptor E5)
- BMAL1 (basic helix-loop-helix ARNT like 1)
- ATP5PD (ATP synthase peripheral stalk subunit d)
- CDC40 (cell division cycle 40)
- CAPRIN2 (caprin family member 2)
- ATP7A (ATPase copper transporting alpha)
- LAIR1 (leukocyte associated immunoglobulin like receptor 1)
- ACP5 (acid phosphatase 5, tartrate resistant)
- EMX1 (empty spiracles homeobox 1)
- CARMIL1 (capping protein regulator and myosin 1 linker 1)
- CSGALNACT2 (chondroitin sulfate N-acetylgalactosaminyltransferase 2)
- CALM1 (calmodulin 1)
- FGA (fibrinogen alpha chain)
- EAF2 (ELL associated factor 2)
- CRIPT (CXXC repeat containing interactor of PDZ3 domain)
- HDAC6 (histone deacetylase 6)
- APOC4 (apolipoprotein C4)
- ATP8B2 (ATPase phospholipid transporting 8B2)
- CCR1 (C-C motif chemokine receptor 1)
- STK10 (serine/threonine kinase 10)
- ENPP1 (ectonucleotide pyrophosphatase/phosphodiesterase 1)
- ICE1 (interactor of little elongation complex ELL subunit 1)
- PIGF (phosphatidylinositol glycan anchor biosynthesis class F)
- IL22RA1 (interleukin 22 receptor subunit alpha 1)
- CCHCR1 (coiled-coil alpha-helical rod protein 1)
- LRBA (LPS responsive beige-like anchor protein)
- TMEM230 (transmembrane protein 230)
- CRY2 (cryptochrome circadian regulator 2)
- TAX1BP1 (Tax1 binding protein 1)
- HLA-DRA (major histocompatibility complex, class II, DR alpha)
